Organism: Homo sapiens
Source: Enrichr library LINCS L1000 Chem Pert Consensus Sigs
Set type: genes differentially expressed after treatment with a drug or compound
Resource: https://maayanlab.cloud/sigcom-lincs/#/Download

Up-regulated or higher (248):
AOC1 LAP3 TMBIM1 INSIG1 PIK3CD TFF1 PLAU BIRC3 FERMT1 CD9 GRWD1 JMJD6 BIRC2 TJP2 PDLIM4 PKIA MX1 PDE4D STIP1 LPIN1 TNFAIP2 FBN2 EIF1AX NR2F6 FN1
CXCL3 TPD52 SAMD9 GBP2 PTX3 LAMB1 RIN2 MICAL2 BASP1 DDX60 MX2 ATP1A2 ISG20 TGFBR2 GTPBP4 PCNA PRNP ITGB4 ZNF331 DLX2 IFRD2 ROBO1 IL32 RBM34 PDGFC
SDC4 TRIM29 CARD10 PSMB9 ZWINT NFKB1 LAMB3 IFI44L DDX39A F3 UPP1 S100A2 NOTCH2 LGALS3BP SEMA3C G0S2 SPOCK2 ETS1 SPHK1 IRS2 GABRE SLC39A14 TLR2 IFI27 PSCA
KLF5 MAP7D1 NFKBIA PTK6 BCAR3 MAGEA3 VEGFC CXCL11 FBN1 PCLAF SNRPB LIPG RELB TFF2 MAGEA6 PDZD2 TYMP MT1H SLC43A3 MME TMEM164 IL1RN ELF4 L1CAM CXCL2
RRM2 CDC20 UCK2 ITGB1BP1 KRT14 HERC6 MYBPC1 WDR3 CALB1 LYZ THBS4 GCH1 KRT7 PLEK2 TAP1 MCL1 IL7R AMIGO2 NLRP2 SLCO4A1 CDCA4 NXT1 NOLC1 TNFRSF10B TGFB2
C3 CKM HK2 FST MICALL2 SLC20A1 VPS72 GBP1 TENT4A SLN LRIG1 NOP56 ISG15 PPIF MAMLD1 MLLT11 DKC1 SLC2A6 IFI44 ZNF185 IGF2BP3 DNAJA1 COL16A1 KRT18 ATAD2
RFTN1 ANXA10 HBEGF DOCK9 SCUBE2 UCHL3 SRM TKTL1 SYNC GPRC5A TRIM14 EVI2A ZEB1 GINS1 NFE2L3 ID1 IFIT3 DLD LOXL2 CCNB1 OASL CSF2 SOX9 MST1R CXCL1
NMI PRKCA EHD1 HSPA1A PARP12 TBX3 CHEK1 IFI6 CDCP1 LRRN3 COL4A6 IFIT1 PLAT RSAD2 CXCL8 NAMPT SLC38A1 SGCE MTCL1 AURKB RIOX2 CXCL5 ADAM8 PTRH2 UBE2E3
TFRC FNDC3B RTN2 BST2 POGLUT2 PRRC2C HERC5 NBPF10 ASAP2 XAF1 CSF1 SLC25A32 TNNI2 PAK1IP1 MMD TRAF3 SP100 MYBL1 PUS7 PPARG ITGA6 OAS2 SCG5 ZNF586 PHLDA1
ADIRF IGFBP6 CXCL10 IL1B ASAP1 OAS1 PEG10 SLC7A5 THBS1 ADAR S100P STK10 CREB1 IL6 CCL2 OAS3 ANXA3 IFIH1 TRPS1 PLAUR SDCBP ANPEP MT1E

Down-regulated or lower (242):
LTA4H CEACAM6 PKIG DHDDS SYT17 CLDN4 KRT10 TFPI MAOB CLDN10 PLAAT3 CTSH AMT LY96 MEF2C DUSP6 C4BPA DEFB1 MLF1 ETNK1 CRABP2 HSD17B11 DNASE1L3 VWA5A CD99
SIGIRR SPATA20 MYO6 REEP1 NDN HPGD CES1 HMGN3 CLCA2 EPS8 COBLL1 PRKCQ NPC2 GRB14 ST6GAL1 ADH1B HOPX ORAI3 BDH2 PFDN5 SESN1 KRT1 SFTPD CPM SPAG16
S100A9 TSPAN7 TPD52L1 SFTPC CD200 R3HDM2 FXR1 WFDC2 AMACR GSTP1 AMDHD2 TMEM45A RNF5 NRN1 ALDH1A2 NES RNASE1 NME4 GRAMD4 FGF13 RPS6KA2 COL18A1 BNIP3L TCTN1 VPS41
DAAM1 PRSS8 FAM117A VLDLR SPON2 COX7A1 TARBP1 LAT2 SFTPB APOD RGS4 SKAP2 CITED2 SORBS2 NOP53 DNTT COL3A1 HDAC6 RPL36 CASP10 IGFBP2 EYA1 WWOX CSGALNACT1 LDB2
SLC15A2 PGAM1 GPC4 PPL SELENOW DDAH2 SLPI MAOA BEX1 YPEL1 BBOX1 RPL35A CCNB1IP1 SH3BGRL SERPINI1 OLFM4 ITGA4 ID4 ALDH1A1 IFT27 GABRP SLC1A1 MAGEH1 ARMCX6 FAM149A
CLEC11A IMPA2 HSPA2 SELENOP RCAN1 TSPAN12 NOTCH3 SPINK2 FAXDC2 ENPP2 HLA-DOB RGS5 PRAF2 LMOD1 HLA-DQA1 CEACAM5 A2M GJA1 CXADR S100A8 KRT15 ACTA2 SLCO2A1 SRGAP3 UCHL1
SFTPA2 GNG7 TCTA SAP18 CLEC3B COXFA4L2 PLA1A MGP SELL RASGRP1 OPN3 FXYD2 TMSB15A PROM1 RNF141 ATF3 LBH TCF4 CIRBP EIF4B QPCT HIGD2A NUPR1 S100A7 COG7
LSM5 CYB5A PRKCB ENO2 YPEL5 NKG7 PIGP CDK19 MAP2K6 SLC24A1 SELENBP1 RAPGEF5 AKAP7 SULT1A1 GSTA4 TSPAN6 GSTA1 CAPNS1 CSTA NME5 SCGB2A1 GAPDH BBS1 FGA HNMT
EMX2 ZNF580 CRYM LETMD1 RNF11 LMO2 TRIOBP NIPSNAP1 TBX2 TMT1A RNASE6 EFNB3 MSRB1 NDUFA1 FMO4 GLUL ANXA4 FGG DMAC2L CSRP2 ELF3 PAPSS2 PDZK1IP1 AGPAT1 SERPINF1
PNRC1 FGB TAF10 ZNF277 BLNK NEDD9 CP GDF15 ATP5MC2 CLCN3 GLO1 MSX1 ASRGL1 NDUFA7 GOLGA8H ASMTL COX15

Gene set: LCL-161
